SATB1 OE MOUSE GSE17490 CREEDSID GENE 2218
Mus musculus, Enrichr library TF Perturbations Followed by Expression

Study: GSE17490
Set type: genes differentially expressed after knockdown, knockout, mutation or overexpression of the named gene
Resource: http://www.ncbi.nlm.nih.gov/geo/

Up-regulated or higher (124):
Abo Adcy4 Adcy8 Adgrl2 Agr2 Angpt1 Anxa3 Ap5b1 AQP12A Arhgef12 Dok1 Asprv1 Barhl2 Bdkrb2 Btg4 Cadm3 Ccdc158 Cd48 Cfap45 Cldn14 Cldn17 Cldn2 Cox6a2 Cpxm1 Gip
Cxcr3 Cyth4 Dmrt1 Dmrtc2 Dntt Edn2 Ermp1 Fabp3 Fbxl22 Fmo5 Folr2 Frmd5 Fsip2 Fzd7 Gabrr2 Galr1 Gfral Ghdc Gltpd2 Gpihbp1 Gpr132 Gpr55 Gpx2 Gpx6 Ifi209
Ifnb1 Ifnl3 Igsf5 Kcnj14 Kctd7 Krtap1-4 Krtap5-2 Laptm4b Lce3a Lce6a Lonrf2 Mir185 Mir218-2 Mir31 Mir423 Mir543 Mag Myh4 Naaladl2 Nes Nhsl1 Nqo1 Ociad2 Opn3 Opn4
Pabpc4l Pde3a Pdx1 Pex12 Pick1 PIH1D3 Pim1 Pipox Plekho2 Pllp Pnma1 Pou2af1 Ppp3r2 Prdm13 Prelp Prss51 Pxdc1 Rab44 Rapgefl1 Rdh16 Rdh5 Retnlb Rhd Rnf212 Rnf7
Satb1 Sdc4 Senp8 Six6 Slc10a1 Slc29a1 Slc2a6 Slc35d3 Snord15b Sp110 Stat5a Ston1 Suox Taar5 Tex35 Tmem198 Tmem72 Top1mt Trim50 Trim72 Trmt5 Vnn1 Wfdc9 Znrf4

Down-regulated or lower (182):
A2m, Acp6, Adamts6, Adgrf2, Adm, Alkbh6, Ankk1, Ankrd37, Arhgap29, Bbs10, Bhlhe40, Bmp2k, Bnip3, Cables2, Calhm4, Cbr3, Ccnd2, Ccng2, Cerkl, Cfap69, Cfp, Cibar1, Cklf, Coxfa4l2, Cyp11a1,
Cyyr1, Ddit4, Dlgap2, Dll1, Dnajb9, Dnmt3l, Dpy19l2, Dpysl2, Egln1, Egln3, Eid2, Eif2ak2, Elmod1, Ereg, Ero1a, Fam162a, Fam171b, Fbxl17, Ficd, Foxp1, Frat1, G2e3, Gfod2, Ggh, Gjc3,
Glul, Gm2a, Gpc3, H1f0, H2ac4, H4c11, Hapln3, Hk2, Hmces, Hottip, Ier3, Ier5, Ift70b, Igfbp2, Inmt, Jam2, Kcnj4, Kdm3a, Kif23, Klf4, Krt19, Krtap6-3, Ldha, Lefty1, Lhpp,
Lox, Lpar4, Lrrc10, Lrrd1, Ly6e, Ly75, Mad2l1bp, Magi2, Meig1, Meiob, Mgarp, Mgst3, Mir184, Mir216b, Mir302b, Mir382, Mix23, Mks1, Mov10, Mpc1, Mucl3, Myh15, Myl1, Myrf, Naf1,
Ndrg1, Nr0b1, Nr5a2, Nsun6, P4ha1, Pcyt1b, Pde4d, Pdp2, Pfkfb3, Pfkl, Pfkp, Pgk1, Pgk2, Pgm2, Pim2, Pkp2, Pla2g1b, Plekha2, Plppr4, Pls3, Polr2j, Ppp2r5b, Ppt2, Prelid2, Prl,
Prmt8, Psme2, Raph1, Rasgrp3, Rcn1, Rcor2, Rest, Rgs9bp, Ric8b, Rigi, Ripply1, Rpp25, Rps19, Saa4, Sall1, Saxo1, Sema4f, Sh3gl2, Sh3yl1, Slc16a3, Slc28a1, Slc35a3, Sat2, Slc46a2, Slc6a1,
Slc7a9, Sms, Snap29, Snapc1, Snord37, Sod2, Sprr2b, Srrd, Stc2, Stmn2, Stx16, Styxl2, Sult1c2, Tdo2, Tet2, Tfpi, Thrb, Tmem123, Tpi1, Trh, Trim13, Trpv1, Tspyl1, Ube2j2, Ubtd2,
Upp1, Xrcc4, Zbtb49, Zcchc10, Zcchc12, Zic2, Zic5
